# Piroxicam_SW 900

Organism: Homo sapiens
Source: Harmonizome dataset Tahoe Therapeutics Tahoe 100M Perturbation Atlas
Set type: drug perturbation
Association: gene-drug perturbation associations by differential expression of gene following drug perturbation
Measurement: gene expression by RNA-seq

Piroxicam perturbation in SW 900 cell line (Tahoe Therapeutics)

Increased expression (100):
- FN1 (fibronectin 1)
- NRG1 (neuregulin 1)
- HMGA2 (high mobility group AT-hook 2)
- ITGA1 (integrin subunit alpha 1)
- HLA-B (major histocompatibility complex, class I, B)
- CYP1B1 (cytochrome P450 family 1 subfamily B member 1)
- ITGA2 (integrin subunit alpha 2)
- MT2A (metallothionein 2A)
- PTMA (prothymosin alpha)
- NAMPT (nicotinamide phosphoribosyltransferase)
- EFNA5 (ephrin A5)
- FTL (ferritin light chain)
- GBE1 (1,4-alpha-glucan branching enzyme 1)
- FTH1 (ferritin heavy chain 1)
- VEGFA (vascular endothelial growth factor A)
- GLIS3 (GLIS family zinc finger 3)
- TMSB10 (thymosin beta 10)
- HIPK2 (homeodomain interacting protein kinase 2)
- PLIN2 (perilipin 2)
- ASPH (aspartate beta-hydroxylase)
- STC2 (stanniocalcin 2)
- TRIO (trio Rho guanine nucleotide exchange factor)
- IFI27 (interferon alpha inducible protein 27)
- GAPDH (glyceraldehyde-3-phosphate dehydrogenase)
- MKI67 (marker of proliferation Ki-67)
- RACK1 (receptor for activated C kinase 1)
- NRIP1 (nuclear receptor interacting protein 1)
- DCBLD2 (discoidin, CUB and LCCL domain containing 2)
- RPL37A (ribosomal protein L37a)
- PRELID2 (PRELI domain containing 2)
- DST (dystonin)
- ZFP36L1 (ZFP36 like 1 zinc finger CCCH-type)
- SOX4 (SRY-box transcription factor 4)
- AKAP12 (A-kinase anchoring protein 12)
- SQSTM1 (sequestosome 1)
- TNS3 (tensin 3)
- BNIP3 (BCL2 interacting protein 3)
- RPS3 (ribosomal protein S3)
- TPT1 (tumor protein, translationally-controlled 1)
- KCNMA1 (potassium calcium-activated channel subfamily M alpha 1)
- IFI16 (interferon gamma inducible protein 16)
- ETV6 (ETS variant transcription factor 6)
- CDH11 (cadherin 11)
- LRMDA (leucine rich melanocyte differentiation associated)
- S100A6 (S100 calcium binding protein A6)
- S100A10 (S100 calcium binding protein A10)
- RUNX2 (RUNX family transcription factor 2)
- RPS12 (ribosomal protein S12)
- H1-0 (H1.0 linker histone)
- OSMR (oncostatin M receptor)
- MAML2 (mastermind like transcriptional coactivator 2)
- CST3 (cystatin C)
- AHNAK2 (AHNAK nucleoprotein 2)
- HSP90AA1 (heat shock protein 90 alpha family class A member 1)
- RPL26 (ribosomal protein L26)
- B2M (beta-2-microglobulin)
- RPL38 (ribosomal protein L38)
- LOXL2 (lysyl oxidase like 2)
- GRB10 (growth factor receptor bound protein 10)
- RAI14 (retinoic acid induced 14)
- DHRS3 (dehydrogenase/reductase 3)
- RPL9 (ribosomal protein L9)
- FAM13A (family with sequence similarity 13 member A)
- ZMIZ1 (zinc finger MIZ-type containing 1)
- HPCAL1 (hippocalcin like 1)
- RAD51B (RAD51 paralog B)
- RPL31 (ribosomal protein L31)
- IER3 (immediate early response 3)
- GLUL (glutamate-ammonia ligase)
- CAPN2 (calpain 2)
- RPS27 (ribosomal protein S27)
- RPLP1 (ribosomal protein lateral stalk subunit P1)
- RNF213 (ring finger protein 213)
- RPL36 (ribosomal protein L36)
- ZMYND8 (zinc finger MYND-type containing 8)
- LIMCH1 (LIM and calponin homology domains 1)
- TPI1 (triosephosphate isomerase 1)
- PDE4D (phosphodiesterase 4D)
- SSH1 (slingshot protein phosphatase 1)
- MACF1 (microtubule actin crosslinking factor 1)
- EGFR (epidermal growth factor receptor)
- FAM20C (FAM20C golgi associated secretory pathway kinase)
- RPL23 (ribosomal protein L23)
- PTGS2 (prostaglandin-endoperoxide synthase 2)
- FHIT (fragile histidine triad diadenosine triphosphatase)
- ZBTB20 (zinc finger and BTB domain containing 20)
- TMEM156 (transmembrane protein 156)
- LRP5 (LDL receptor related protein 5)
- ITGA3 (integrin subunit alpha 3)
- RPS19 (ribosomal protein S19)
- CALM2 (calmodulin 2)
- RPL12 (ribosomal protein L12)
- ENO1 (enolase 1)
- IL6 (interleukin 6)
- CXCL1 (C-X-C motif chemokine ligand 1)
- RPS27A (ribosomal protein S27a)
- KCNQ5 (potassium voltage-gated channel subfamily Q member 5)
- TAS2R14 (taste 2 receptor member 14)
- RPS8 (ribosomal protein S8)
- PPDPF (pancreatic progenitor cell differentiation and proliferation factor)

Decreased expression (100):
- HSPA5 (heat shock protein family A (Hsp70) member 5)
- CANX (calnexin)
- GOLGA4 (golgin A4)
- SUCO (SUN domain containing ossification factor)
- TM9SF3 (transmembrane 9 superfamily member 3)
- VMP1 (vacuole membrane protein 1)
- BIRC6 (baculoviral IAP repeat containing 6)
- RICTOR (RPTOR independent companion of MTOR complex 2)
- NUP58 (nucleoporin 58)
- COPA (coat protein complex I subunit alpha)
- ETNK1 (ethanolamine kinase 1)
- ARID4B (AT-rich interaction domain 4B)
- COG5 (component of oligomeric golgi complex 5)
- NOP58 (NOP58 ribonucleoprotein)
- HSP90B1 (heat shock protein 90 beta family member 1)
- EPS8 (EGFR pathway substrate 8, signaling adaptor)
- SPAG9 (sperm associated antigen 9)
- HIF1A (hypoxia inducible factor 1 subunit alpha)
- PPP1R15B (protein phosphatase 1 regulatory subunit 15B)
- PSME4 (proteasome activator subunit 4)
- TFG (trafficking from ER to golgi regulator)
- ZSWIM6 (zinc finger SWIM-type containing 6)
- WAC (WW domain containing adaptor with coiled-coil)
- ARIH1 (ariadne RBR E3 ubiquitin protein ligase 1)
- ACBD3 (acyl-CoA binding domain containing 3)
- ZC3H11A (zinc finger CCCH-type containing 11A)
- PABPC1 (poly(A) binding protein cytoplasmic 1)
- TBC1D8 (TBC1 domain family member 8)
- SOD2 (superoxide dismutase 2)
- SEC23A (SEC23 homolog A, COPII component)
- VCL (vinculin)
- RBM39 (RNA binding motif protein 39)
- UBR5 (ubiquitin protein ligase E3 component n-recognin 5)
- HELZ (helicase with zinc finger)
- UBE2K (ubiquitin conjugating enzyme E2 K)
- PUM2 (pumilio RNA binding family member 2)
- DHX15 (DEAH-box helicase 15)
- USP3 (ubiquitin specific peptidase 3)
- WDR43 (WD repeat domain 43)
- RNF145 (ring finger protein 145)
- TRA2A (transformer 2 alpha homolog)
- PAFAH1B1 (platelet activating factor acetylhydrolase 1b regulatory subunit 1)
- CXCL8 (C-X-C motif chemokine ligand 8)
- NFAT5 (nuclear factor of activated T cells 5)
- RAB1A (RAB1A, member RAS oncogene family)
- ZCCHC7 (zinc finger CCHC-type containing 7)
- CLINT1 (clathrin interactor 1)
- NDRG1 (N-myc downstream regulated 1)
- ZFAND3 (zinc finger AN1-type containing 3)
- GPRC5A (G protein-coupled receptor class C group 5 member A)
- UBA6 (ubiquitin like modifier activating enzyme 6)
- STRN3 (striatin 3)
- WDR45B (WD repeat domain 45B)
- SREK1 (splicing regulatory glutamic acid and lysine rich protein 1)
- AP1G1 (adaptor related protein complex 1 subunit gamma 1)
- ANXA5 (annexin A5)
- RBPJ (recombination signal binding protein for immunoglobulin kappa J region)
- TAF1D (TATA-box binding protein associated factor, RNA polymerase I subunit D)
- FOXO3 (forkhead box O3)
- DNAJC3 (DnaJ heat shock protein family (Hsp40) member C3)
- SEC31A (SEC31 homolog A, COPII component)
- NPM1 (nucleophosmin 1)
- CUL3 (cullin 3)
- NDEL1 (nudE neurodevelopment protein 1 like 1)
- PPP2R2A (protein phosphatase 2 regulatory subunit Balpha)
- PNPLA8 (patatin like domain 8, phospholipase A2)
- RAB3GAP1 (RAB3 GTPase activating protein catalytic subunit 1)
- AKAP9 (A-kinase anchoring protein 9)
- FXR1 (FMR1 autosomal homolog 1)
- BTAF1 (B-TFIID TATA-box binding protein associated factor 1)
- KMT2E (lysine methyltransferase 2E (inactive))
- ADAM17 (ADAM metallopeptidase domain 17)
- DUSP5 (dual specificity phosphatase 5)
- SAR1A (secretion associated Ras related GTPase 1A)
- ANKHD1 (ankyrin repeat and KH domain containing 1)
- KDM2A (lysine demethylase 2A)
- PICALM (phosphatidylinositol binding clathrin assembly protein)
- LCORL (ligand dependent nuclear receptor corepressor like)
- SEC24A (SEC24 homolog A, COPII component)
- FNDC3A (fibronectin type III domain containing 3A)
- CNOT1 (CCR4-NOT transcription complex subunit 1)
- MAP4K5 (mitogen-activated protein kinase kinase kinase kinase 5)
- PHLDA1 (pleckstrin homology like domain family A member 1)
- CDC73 (cell division cycle 73)
- TNKS (tankyrase)
- TENT2 (terminal nucleotidyltransferase 2)
- CDC50A (cell division cycle 50 P4-ATPase accessory subunit A)
- ZMYM2 (zinc finger MYM-type containing 2)
- RAB6A (RAB6A, member RAS oncogene family)
- UBE2D3 (ubiquitin conjugating enzyme E2 D3)
- EWSR1 (EWS RNA binding protein 1)
- TTC3 (tetratricopeptide repeat domain 3)
- PCBP2 (poly(rC) binding protein 2)
- GLG1 (golgi glycoprotein 1)
- NUMB (NUMB endocytic adaptor protein)
- CCNL1 (cyclin L1)
- ARF4 (ARF GTPase 4)
- PTPN14 (protein tyrosine phosphatase non-receptor type 14)
- NR3C1 (nuclear receptor subfamily 3 group C member 1)
- LRRFIP2 (LRR binding FLII interacting protein 2)
